# CRCGN015_MCF10A_48H:K10

Organism: Homo sapiens
Source: Harmonizome dataset Carcinogenome Chemical Perturbation Carcinogenicity Signatures
Set type: small molecule perturbation
Association: gene-small molecule perturbation associations by differential expression of gene following small molecule perturbation
Measurement: gene expression by L1000 assay

wortmannin 10.0 um perturbation at 48 h in MCF10A (Carcinogenome)

Increased expression (1000):
PACSIN3, PRR7, NOSIP, WIF1, LGMN, ST3GAL5, CTNNA2, CSPG5, SALL1, FAM174B, SLITRK3, DENND4A, DIO3, ATP1B2, PDE8B, KDM7A, DOCK3, OR7C2, SCAI, SRC, CLDN8, TPO, GPR162, SLC6A1, ZNF221,
CDK20, AKAP5, SLC26A4, CTXND1, PTK2B, GRM5, AMOT, ANKRD44, FAM131B, LOC124907012, SNTG1, CDK3, WRNIP1, CCDC9, KRT83, DPF1, PRICKLE3, DGKB, MGAT4C, SHFL, TTC9, SLC5A6, RAB15, ADTRP, GNG3,
PADI2, PPP1R9A, SOX2, CNTNAP3B, LRRTM2, RHEX, THRB, CFAP44, LRIG2, HHIPL2, RBM15B, CES3, SPDEF, TBC1D17, DNAI4, KCNJ9, FBXO31, MAGEL2, PKDREJ, SPATA17, TCF7, NCAM2, CDH20, CYP26A1, SORCS3,
GDF10, TRIM45, KCNB1, BEAN1, TTC17, IKZF2, NR2E1, CPLX2, JPH2, STK16, CPSF7, SPEF1, CFAP69, KCND1, ACKR3, GPR63, OLIG2, CABP5, B3GAT1, TP53, IFFO1, SYP, MATK, KIAA1549L, SLC30A4,
ELMO3, SV2A, EPHA4, ZNF225, NLGN3, ZNF74, SLC24A4, TMEM158, STYK1, DIPK2B, DPP6, TMEM120B, RRH, SIX6, NMBR, CLDN6, ZNF444, PPFIA3, GRM7, OTUB1, ABL1, IL4R, LIN7B, KCNMB4, SLC30A3,
KRT32, C5, ARHGEF26, LZTS3, LRRTM4, TRPM2, KALRN, ERBB4, DHX35, AGTR2, ERMAP, RYR3, NCR2, CA5A, B3GALT1, ZNF835, PARM1, KLRC3, TRIM49D2, RNF122, GRAMD1C, HMGXB3, SHC3, SPEG, TMEM223,
TSGA10, KCNJ4, IL25, RPRM, ADGRL1, TSPOAP1, RLBP1, BAIAP3, PRRG2, BRINP1, PGR, ZNF780A, POLM, CA7, STXBP5L, NRXN2, ADAM21, CHRNA10, MAPK11, ADORA1, DMWD, SLC8A2, GPR31, OR12D2, ZNF343,
PHC1, AOC2, CAMK2B, CAPN9, PDE9A, PRKCG, ZFYVE9, NALF2, PLA2R1, TJAP1, ACSL6, CCDC106, SLCO1C1, SLITRK2, WHRN, TRIM52, KLRC4, SYK, GPRASP1, KCNJ10, PREX2, E2F4, BSN, PDE1B, HYOU1,
TREML2, TAS2R13, SOX3, SLC25A38, AIPL1, MMP15, HYDIN, UBE2O, ZNF816, EPB41L5, TENM1, CNKSR2, JHY, HAO1, GPR137, CCDC82, PRH1-TAS2R14, SACK1E, GTPBP10, TTPA, DNAH6, CD28, WSCD1, CHRNA6, ALDH1L1,
AGAP1, GPRIN2, MPP2, EMC10, IMPG2, CCDC33, OR10J1, FOXH1, PIK3C2B, SEC14L5, FCGBP, GRM3, ASIC2, PYHIN1, SPHK2, MOCS1, ZNG1A, AP3M2, AMT, ZIC3, SLC6A16, DENND2B, ZNF696, SLC9A3, MTSS2,
HESX1, PLEKHA2, ABCB11, PCDHGB5, GRIA1, ZNF155, FN3K, USB1, PAX8, DFFB, PRKRIP1, TNMD, EFNB3, DNAH7, ZNF549, GPR85, SLC4A4, DIAPH3, GFOD1, NPAS1, ELAPOR1, ANKH, PPP2R2B, MARK1, KIR3DL3,
CD101, SNPH, ENTREP2, CLASRP, IFNAR1, SLC2A11, ANKS1B, GRID2, IFNA16, PTGDR, SCN8A, KCNIP1, MAGIX, ZNF235, STRN, LUC7L, SYMPK, KIR3DL2, GABRP, SCN9A, KCNJ16, TAF1C, OR7E24, TMEM132A, RFNG,
ZNF154, ADGRB2, ROM1, MCF2L2, ASIC4, SALL2, GIPR, TERT, B3GALT5, PCDHB8, CYP2A13, ADCY10, BCO1, PTPRK, CTNND2, ALOX15, SMG9, IL7, BRINP3, CDIP1, CD8B, GDAP1, LBX1, S1PR5, TTYH1,
INSL5, MMP16, GHSR, CYBB, HIVEP2, ADCYAP1R1, NYX, GAD1, BTBD8, MYO16, FOXE1, ZNF514, GRIN2B, GHRH, AMH, TRIM49B, AQP8, HRK, INTS11, HSD17B3, BICRA, CLCN6, USP53, RAPGEF1, KCNQ3,
NOX4, OR2W1, MEGF8, FLT4, PHF13, BEX2, PCDHA10, ZNF701, PSKH1, ZNF550, MYO15A, PCSK1, VENTX, ZNF175, GNAT1, TMC7, GABRA3, CYP2F1, TRPV6, RARG, ABCD2, SMG6, SHOX, IQSEC2, SLC6A5,
SMPDL3B, ACSM5, ARHGEF38, ZNF471, RGL2, GTPBP8, RASA3, ICAM5, IFT74, KCNV1, KCNA4, TRIM11, SLC39A7, TTLL4, SNX7, FAIM2, GNA14, SCG3, PRKCE, PLPPR4, TAAR2, ZBTB7C, OR7A17, MMP25, SLC27A3,
DNAH2, PTPRF, PSME3IP1, PIBF1, MLNR, MROH9, PLEKHH3, GFRA4, SCN2B, MICAL3, LGR5, KIR2DS4, MS4A1, MCTP1, PPEF2, TMEM156, ZNF446, CNTN5, TAS2R3, GPR75, ZNF667, KIAA0319, MYF5, ASGR1, DUSP6,
IFNA10, RAB6B, CCDC71, MPPED2, ARC, NKX2-1, NOX3, DRC4, ONECUT1, ERCC4, PRDM10, CFAP68, TBL1Y, STON1-GTF2A1L, CCR1, TAF6L, CAB39L, SULF1, CHST1, KCNA1, DAGLA, TEX12, NKX6-1, OPRD1, SORBS1,
CBX7, SLC17A7, NTRK2, SPICE1, IQSEC3, RASA2, CAMK2A, TSHR, HPCAL4, CHST4, ZNF589, CYRIA, TG, FOXB1, SNX15, ZNF34, ZKSCAN8, COL5A3, MTUS2, PKD2L2, MYH3, CACNG3, CYP7B1, NEU3, CCDC181,
RIT2, ASTN1, GABRB1, ZNF780B, FRMPD4, FKBP1B, TMPRSS6, CCL16, ZNF507, ZNF140, ARHGAP22, TSNAXIP1, CFAP43, CACNB3, IFT54, DMPK, GABBR2, GRIA3, IFNA7, MAGI2, AKT2, LIN28A, COLEC10, TRO, MZF1,
GUCY2F, MRPS18C, H2BC3, BCORL1, GPR37L1, VN1R1, CABP1, NAB2, TOPBP1, PTPRJ, EMSY, FSHR, ZNF157, ZNF234, RADX, ISYNA1, TLL2, UGT2A1, ZFAND3, CAMK4, PAPOLG, AP4E1, ARID5A, LPAR3, TAF13,
BRS3, HTR1E, KCNAB1, ZNF391, DLGAP2, RFPL3, STMN4, ZBTB33, VSX1, CDH9, AMBP, ASRGL1, ARMCX4, ZNF529, MAPK10, ZNF749, PCNX2, ZBTB14, PLCH1, OR7A5, IMPG1, SERPINB10, IGSF1, CACNB1, FASLG,
PAQR6, AGAP2, FKRP, TRMT9B, KIAA1614, ERN1, SCNN1B, DNAJC28, PREB, TMOD2, ST8SIA5, FAM76A, NPY4R2, SCN1A, RHCE, PLAAT4, MAGEA4, SLC17A2, H2BC6, TBC1D22B, LY6G5C, VPS37C, SCN2A, KIR3DL1, SPTLC3,
CLBA1, GCG, SEMA4F, FLRT1, CCDC121, CHRNB4, IP6K1, ACSBG1, MYRIP, LOC102725023, PBX2, SERGEF, CELF3, GFPT2, YOD1, NCAN, ADAMTS20, LATS1, SP4, GTF2IRD2B, CUEDC1, NCR3, LEFTY1, TRPC6, KCNQ2,
SEMA6B, ADRA1B, SLCO5A1, FZD1, MLLT1, OVGP1, MADD, SPRYD7, CNGB1, SLC29A3, CTAGE1, FZD10, GOLGA6B, GPR18, STMN3, IFNW1, PF4V1, PCDHA3, NRXN3, LRTM1, GUCA2B, MARK2, TSHZ2, SPTBN5, DGKI,
NHERF2, MUC16, CHRNA1, TMEM8B, CNOT3, ENTPD1, ADAM20, KRTAP2-3, PNMA2, SLC26A6, SLC30A10, TMEM254, TAS2R8, LRRN2, ARHGAP26, CLCN4, CIITA, HEY2, GALR1, GNAL, SOX5, GGA1, ARHGAP45, KMT2D, TRPM4,
SGSM2, NOD1, RASA4B, BBS9, CCDC81, DTNB, ADAMTS6, CNTNAP1, TRPC5, SLC25A30, PDE12, DLK1, TAS2R4, VAMP1, HCN2, KLRF1, BRWD1, RIC3, TAS2R9, OPCML, ADM2, MOB3B, CELSR2, SRCAP, VTCN1,
HOXC5, BMP8A, MYH14, GEMIN7, ADAM18, KIR2DS2, TNFSF11, CD160, ZNF37A, GPR15, GPATCH2L, PLA2G2F, TAS2R1, ZNF613, MOG, GAD2, EYA3, ENTREP1, FAM135A, VIPR1, MTMR7, PRAMEF13, SYNPO2, PLAAT2, WNT3,
TF, ARSA, PPFIA4, SIDT1, IFNA8, YEATS2, CAMKV, SLC9A5, ASIC1, FPR3, AJAP1, ZNF208, EML2, ZNF682, USP20, OR2S2, PCDH8, ZNF692, ZNF480, CCDC134, CHPF, DRC3, OR2B2, TCIRG1, ADCY2,
IL23A, SYN3, OCM2, FGR, GPR3, ENTPD2, COL18A1, ADAM30, SLC20A2, VPS11, SULT4A1, NAA40, MMP26, PTPN22, FMOD, SLC2A4, CRKL, NOPCHAP1, RFX1, USH2A, PHF24, ZNF227, CYB5R2, OR1E2, ABCA6,
ASB4, SCN4A, CATSPERB, HOXA6, IKZF3, THBS3, NRGN, UBASH3A, CLEC5A, POU4F2, GTF2H4, GJA9, JUN, CCT8L2, SPIN2A, TBC1D31, FBXO41, SYT5, SLC5A4, PLXNB1, N4BP3, BTNL2, ZNHIT2, PAX3, CABP2,
MOGAT3, CHFR, RAD51B, PDE1C, MYCT1, QTRT1, ALK, MGAM2, OR11A1, OR12D3, CYP2J2, GFM1, RAP1GAP, ASCL2, POFUT2, ZXDB, ATL2, ACSM1, PPARA, ADRA1A, RIMS1, FAM107A, RRP8, EFNA3, NOTCH3,
SLC7A10, ZHX2, OLFML2A, DNAH9, VWA5A, CNMD, GLRA3, KIF26B, NANOS1, SELENBP1, ARHGAP8, FGF8, ARHGAP44, SIGLEC9, TRHDE, A4GNT, NXPH3, FNBP4, RFX3, SCGB2A1, FBXO46, NTN3, ZNF280D, RPE65, ADAM22,
ARL4D, TIGD6, MAP3K12, OMG, RAB43, MC1R, HRH4, NXPH4, APOL1, REEP2, CHST10, PTPN7, RFPL1, GABRG3, EPHA5, ARID3A, ADGB, STC1, LFNG, AGBL3, RHAG, MAPK8, IL27RA, RHBDL1, ITIH4,
ZBTB3, ZFHX3, SNTB2, CACNA1C, NPAP1, ZNF675, DNAJA4, NFKBIE, HTR2C, MKS1, SARM1, CER1, GRIN2A, MYL4, KATNIP, SIGLEC6, SCNN1D, PRKCQ, CNNM4, TFAP4, NECAB2, STRN4, LINC02210-CRHR1, ITGB7, DTX4,
NPRL2, MS4A12, TCP10L, SUGP1, OR3A3, GUSB, DGKG, CFAP20, CDADC1, IFT70A, SCN3A, CLDN14, TUB, GGA3, CATSPERH, KNL1, NOL10, UNC5C, KCNA10, PRSS16, UPK3A, TRAPPC6A, CUX2, RAD54L2, PTTG2,
IRF3, ITIH2, EFR3B, CEACAM4, ZNF3, SEMA5A, KCNK13, HUNK, VHL, PCDHB1, ZNF132, PNMA3, RASGRF1, OR10H3, CAMK1G, ZNF559-ZNF177, GPR50, OR3A2, RAPGEF3, DLK2, PPARD, CRELD1, MYOZ2, TSHB, ADAMTS8,
ODAD2, ORAI2, CACNA1H, PAX4, ZNF26, TBX21, VEGFA, LOC100996750, TSPAN2, TMPRSS5, PCDH11X, ZNF674, CARD9, CEBPE, IL1RAPL1, ADH1A, MAGEH1, PLXNB3, UCP1, LGI1, G6PC2, SIGLEC5, ZNF385D, LOC128966601, SEMA7A,
MAPK12, PCDH7, ZBTB6, ARHGAP32, SEMA3E, BHLHE41, MYH7B, KCND2, AGPAT4, ATP1B4, OR7C1, DNAI7, GABRA2, RAPSN, USP29, SGPP2, LOC124900193, SPTB, FAM90A1, TNR, WNT7B, SLC17A5, ABCA2, OR10H2, PTPRD,
TAS2R16, APOL5, TEX15, FSTL4, NTSR2, EPN2, NCAM1, KLK15, RBPJL, TRIM10, PROZ, PTGDR2, ZFP91, SERPIND1, DCAF13, COL9A1, OR2J2, MEFV, CCR2, NELL2, ZNF813, RCBTB2, CHD6, OR2F1, NHERF4

Decreased expression (747):
MSMO1, RGS2, ANXA3, SLC25A46, DECR1, MAPK13, LYPLA1, DHX29, TSPAN3, MRPS2, ACOT9, PGM1, PCBD1, RNASE7, VPS26A, ANXA7, CDK7, SPRR2B, ADI1, PLS1, POLR2I, CD320, IDI1, MCUR1, HSPA4L,
JPT1, ASCC3, COMMD3-BMI1, YME1L1, PPP2R3C, PSMG1, FDFT1, MTREX, FASTKD3, IBTK, ZDHHC6, TFB2M, RAI1, LOC128966597, RALB, DRAP1, GLRX5, S100A3, SAR1B, UQCRFS1, CLTC, DNM1L, STAM, CDC123, ADO,
SHOC2, PRMT5, SLC35F2, AKT1, PCDHB16, IARS2, FKBP3, COMMD3, TSPYL1, MRPL12, RHCG, DCK, NLRP2B, KCTD9, TIMM9, ELOVL6, CLOCK, PSMD8, MRPS16, CHPT1, NCBP2, XPNPEP1, HSP90AA1, LYRM1, KRT10,
TXNDC9, PTS, EMC6, MYC, YIF1A, CTPS1, LDHD, MRPS15, TGM1, HACD2, C1GALT1C1, FSTL3, SEC23A, AVPI1, PHKB, CDKN3, LRPAP1, UROS, TEFM, BTBD3, RTRAF, ORMDL2, LOC128125822, MAGED1, ADH5,
ACTR10, PEX3, ITPRID2, MCTS1, PSMD10, BLMH, EAPP, KRT14, RPS26, HAX1, TIMM13, GSTA4, GTF2A2, SCAND1, RUVBL1, NDUFB1, PPA2, CYP51A1, CTNNAL1, RSU1, HSD17B12, PRDX4, CUEDC2, CDCA3, SLIRP,
MICA, UBE2D3, SPRR1A, TM9SF2, PMPCA, RDH11, OXSM, MAPKAP1, TPM4, BICD2, PPARG, FGFBP1, CCT3, TM9SF3, STOM, MRPL3, ARPC1A, MPZL1, LIN7C, PPP1CA, SYPL1, SCAF8, CKS2, TRAPPC8, RANBP9,
OXCT1, COQ3, PCNA, MAP7, TUBA1C, RABAC1, HACD1, MRPL34, IL18, LGALSL, HSD17B7, PBK, PRELID3B, FBXO7, GTF2H5, MRPL42, DCTN4, PDLIM1, CDC20, GSK3B, ALDH18A1, BLVRA, PSMA4, DDX10, EBNA1BP2,
COMMD10, ABCE1, TUBA1B, ATP5PF, SNX24, PSMG2, GIN1, NUP133, UTP3, TMSB4X, UCK2, TAF9, PIGH, EIF5, HLA-DRB4, NSDHL, CCDC6, NDUFS1, SRMS, SEH1L, HDDC2, GOLGA4, ZDHHC24, NNT, INSIG1,
RFK, COCH, TXNDC5, CH25H, NGRN, MVP, TMEM131L, DCTN3, CNOT7, STAMBP, NDUFS8, UBE2E1, GCH1, PCMT1, COX5A, TACC3, MPC1, UTP11, GDE1, TARS1, SMYD2, HPRT1, LGR4, GPN3, AZIN2,
STN1, SERPINE2, KIF5B, RWDD1, ASDURF, MRPS27, CERS2, RAP1GDS1, VRK1, CNIH1, AATF, PHB1, CHMP6, CHSY1, CSK, ADGRE5, LRBA, CAPRIN1, IDH3A, YY1AP1, ATP1B3, YTHDF3, CNPY2, RCOR1, GRSF1,
MTPAP, LAMP2, SNF8, SCAMP2, PRPF4, SH3D19, NDUFB6, ABCF3, GOLT1A, DMAC2L, TLE5, PARG, DCAF6, ERLIN1, IARS1, CCNA2, HIGD1A, WTAP, PSMA3, RAB4A, UBE2NL, JTB, TUBG1, RMDN1, DSTN,
RPS27L, SRPRB, CASZ1, PPIC, ARPP19, USF2, NDUFB3, CDK4, CMC2, H2AZ1, PRPS2, NRBF2, DDX46, HSD17B10, SKP1, SLC39A6, SPRR1B, SUCLA2, RAB5IF, TMEM185B, QDPR, DCTD, EIF4EBP3, GET3, SERPINB1,
EXO1, HSPE1, MTCL1, TRAPPC3, TBCB, LYSET, TBP, MAPKAPK2, PMF1-BGLAP, MRPL30, AVEN, SOCS5, SECISBP2L, RPS6KA3, MINDY3, SOAT1, S100A2, CD151, STAT1, NUP43, TGFBR2, TMEM106C, FABP5, LAMTOR2, ZMPSTE24,
NDUFAF1, UBXN8, MMP24-AS1-EDEM2, NDUFS4, RWDD2B, FIS1, RPS5, TMEM168, RBFA, DPM1, SSNA1, IRX5, PPCS, HEATR1, MPV17L-BMERB1, CEACAM6, LSM3, HMGB3, LSM4, MICU2, TNIP1, PPP2CA, CSE1L, POLE2, GOLT1B,
BCL7B, MTIF2, LAGE3, MTX1, INTS12, POF1B, TOP2B, POLD4, SNRNP25, MTHFD2, DNAJC1, SLC25A16, MRPL19, CDK2AP1, FOXD1, TWF1, CLPP, VAMP3, MKRN2, YTHDF2, TSLIG3A, RAB22A, ATP5F1C, DCLRE1A, OXSR1,
ALG9, DDIT4, KEAP1, GGNBP2, SMIM10L1, NDUFV1, RPS15A, COQ2, CDC25B, TMX1, FAM20B, MRPL17, CAB39, COMMD8, MOCS2, REEP5, GABPB1, SLC6A15, NUCB2, ADRB2, ATP6V1G1, TIMM10B, SLC25A5, POLR2B, KIFBP,
CBX3, CSTF3, CHIC2, CRNN, SDHB, NDUFA7, LAPTM4B, BCAR3, ATP5MC1, SKIC8, GADD45GIP1, TMCO1, DHCR7, SLC25A32, CLINT1, PRC1, ECI2, NRDC, ATP6V0B, KCNK1, CAPNS1, CRTAP, ACTG1, USP8, DYNC1LI1,
COA3, THTPA, APOO, TSPAN13, GNAI1, YTHDF1, GOLM1, MEMO1, MRPS18B, CD55, IVL, PEX2, RPA3, ANP32E, NME4, UAP1, USP33, RPL27A, UBE2N, PDGFC, AURKA, YARS1, EDF1, GMDS, CCT4,
GGH, HLTF, MRPS7, OSBPL1A, LCMT2, FLRT2, MOB4, PLXDC2, SKIC2, ECHDC1, ABRAXAS2, RAN, VPS4B, PARP2, CCDC59, SEC24A, GTF2E2, SCFD1, TMEM165, LDHA, UTP20, SLC30A9, CTSC, PFKP, MEX3C,
PITX2, RPL36AL, KANSL1, MID1IP1, ZNF106, UQCR10, F2RL1, YRDC, TASOR2, TMEM11, DPYSL2, PDZD8, RPS12, ORC6, SEMA4D, KIN, EZH2, TRAM1, PPIP5K2, DYNLRB1, EPRS1, CD164, ING3, PITRM1, SKIC3,
TRAPPC2L, TJP2, SIGMAR1, EIF4E, HPS5, PPP2R2A, DENND10, POLA1, MELK, RIOK2, BACE2, ISOC1, NHP2, HSPD1, MCM10, TRIOBP, LDLR, POLR2L, GMFB, SLC25A11, NDUFC1, NEDD8, NDUFA8, MBNL2, EIF1B,
CNIH4, TSG101, PRPF18, IMPA1, SMC4, ZNF185, TUFM, TMEM33, PLK1, HOXB7, GYG1, HEBP1, NSMAF, NSA2, CBX1, SPDL1, MRPL23, SPATS2, SLK, CLPB, RPLP1, PDLIM2, KCTD3, MAPK9, CLIC4,
BUB3, CCT7, SUCLG2, SNX3, STOML2, PCCB, MRPL58, DDTL, CALM2, SERINC1, PCDHB11, EIF2B2, HSPA8, IMPA2, COX6B1, SLURP1, SMTN, SEC11A, DTL, PIGK, TECR, KIF14, RBBP7, SNUPN, LSM7,
DLGAP3, ZBTB11, REXO2, RMI1, BAG2, SLC25A44, INPP1, WDR1, B4GAT1, GRPEL1, AHNAK2, DLGAP5, C1QB, RPS27A, LOC112694756, RAB1A, BRMS1L, NMD3, TRIM32, RPP25, MRPL46, SCD, UQCRC2, GRB2, CSNK1G3,
SETMAR, PDHA1, GEMIN2, GET1, DMAC2, IGFBP6, KRT16, FIP1L1, RABGGTA, ZMAT3, MRPL39, WAPL, SLC19A2, TRIM16, TSPAN8, NEK7, APPL2, PRKCZ, KIF23, ENDOG, ABI1, ZNHIT3, CLCNKA, CEP55, NDUFS6,
SLC31A2, ACSL1, CRCT1, R3HCC1, TOMM6, PSMD12, LGALS7B, SNX11, PITPNB, DNAJA1, COPS4, RPLP0, TBC1D4, MTDH, PYGL, ZWILCH, DCTN6, ECHS1, RFX5, TXNL4A, AKR7A2, PIK3C2A, RAB11FIP1, COX7A1, COL17A1,
NUP54, POLR3K, HMGCR, SRSF3, MAP1LC3B, CDK1, RNF11, WASHC4, RACGAP1, LGALS3BP, AK6, SLC25A3, PRRC1, ACTR1A, POTEF, BOLA1, SNX2, AIMP1, LSM1, GRHPR, TMEM106B, TRIP12, SPTSSA, DNAJC9, TXNDC15,
COMMD1, DUS1L, NDUFA3, INTS13, PDCD6IP, PARP1, THOC7, PANK3, XPO1, TAC4, ZMYND11, PSMA6, USO1, AGPAT5, KAT6B, LYRM4, RPL23A, MTMR2, CAPZA2, SUSD6, FUT8, PELO, ENOPH1, SSBP1, ZNF207,
CASP7, TMEM135, SPCS1, MGST3, BBIP1, PEX11B, ROCK1, NDUFA1, ACLY, RPS29, RPS18, CAPN7, LAMB1, CYCS, MRS2, SLC41A3, TSPAN4, ST20-MTHFS, SUMO4, MARCHF5, ADNP, IFIT5, SLC27A2, KPTN, MRPL24,
CGGBP1, RPL39, PTGES3, CCT6A, GTF3C4, RPS3A, HNRNPF, PTER, RBM42, TLE3, CNRIP1, NPR2, UQCRQ, DTYMK, RPP30, RBM4, PTGDS, CNBP, IDE, BCLAF1, HMGXB4, SMPDL3A
